Organism: Homo sapiens
Source: Enrichr library LINCS L1000 Chem Pert Consensus Sigs
Set type: genes differentially expressed after treatment with a drug or compound
Resource: https://maayanlab.cloud/sigcom-lincs/#/Download

Up-regulated or higher (248):
A2M, ABCC10, ACADVL, ACSL1, ADCY1, ADCY9, AEBP1, AHNAK2, ALOX5, AMIGO2, AMPH, ANGPTL2, ANK2, ANKRD10, ANKRD11, ARG2, ARHGEF4, ASPN, ATP2A3, AXL, BICD2, BRD4, C2CD5, CA12, CALCA,
CAPRIN2, CBX5, CCDC86, CCP110, CD320, CDK11A, CERK, CHERP, CHN2, CHST2, CILP, COL16A1, COL4A5, COL4A6, COL5A2, COTL1, CPM, CPVL, CRKL, CRTC3, CSAD, CUX1, CXCL13, CXCL14, CXCL9,
CYP26B1, DBN1, DCHS1, DDX10, DDX3X, DEGS1, DGCR2, DLD, DNMT1, DUSP7, EDNRA, EDRF1, EIF3B, EIF4G3, ELAC2, EML3, EPB41L3, FAM13A, FAM193A, FANCI, FBN2, FGL2, FMOD, FOXO1, FRZB,
FUT1, FYB1, FZD2, G0S2, G6PD, GABBR1, GLG1, GNA11, GOLGA8A, GOLM1, GRK5, GUCY1A1, HAUS3, HEPH, HHEX, HMG20B, HNRNPA1, HNRNPA2B1, HOXC10, HOXC6, HSPB8, IMPA2, INSR, IRS2, ISLR,
JAM3, KANK2, KDM7A, KIF5B, KLHL9, KRT18, LAMB1, LEF1, LGALS3BP, LIMCH1, LOXL2, LPCAT1, LTBP4, MAEA, MAF, MAGEA1, MAGEA12, MAGEA3, MAGEA6, MAN1C1, MAN2C1, MBOAT7, MBP, MCM3, METTL3,
MGP, MMP2, MMP9, MTA1, MTCL1, MTRR, MTUS1, MXRA5, MXRA7, MYC, NAA15, NELL2, NID2, NLGN4X, NME3, NOTCH2NLA, NPTX2, NPY1R, NRIP1, NUDT9, OSBPL10, OTUD3, P3H2, PAFAH1B1, PCSK5,
PDGFRL, PFKFB3, PFKM, PI4KA, PIK3C2B, PILRB, PIM1, PLAAT3, PLAT, PLEKHM1, PLXDC1, PNMA8A, PNN, PRAME, PRKAR2B, PRKCB, PRKCZ, PROCR, PSD3, PTGS2, PTP4A3, PTPN13, PTPRE, PUS7, RAB40B,
RBM6, RCOR1, RERE, RETREG1, RTN1, RUFY3, SCAF4, SEMA3C, SERPINA1, SERPINE2, SFRP1, SIDT2, SLC20A1, SLC24A3, SLC26A2, SLC35D1, SLC38A1, SLC46A3, SLC75A1, SLC7A5, SLC7A8, SLTM, SMARCC2, SMC1A, SNRNP70,
SNTB2, SNX1, SOBP, SORD, SPOCK1, SPON2, SRPK2, SRRT, STAB1, STK10, STUB1, SYNM, TACC2, TACC3, TARDBP, TAX1BP3, TCN1, TENT4A, TFAP2C, TFF1, TFF3, TGFB1I1, THAP11, THBS4, TIMP1,
TMEM158, TMEM164, TNC, TNFRSF25, TNMD, TNS1, TOP2A, TRAF3, TRAPPC3, TRPS1, TRRAP, TSPAN13, TSPYL5, TUBG1, UAP1, UCP2, USP48, UTP3, VAMP1, WWC3, ZNF532, ZWINT, ZZEF1

Down-regulated or lower (247):
SCYL2, ATP5F1C, TMEM14B, PGK1, ID3, AZIN1, BAX, HAT1, FGGY, HNMT, TPM4, CYBRD1, CHEK1, APOA2, HAL, PAH, IER5, ADIRF, CLDN10, NEBL, TAGLN2, GOLT1B, AKR1A1, APOBEC3G, CD9,
GSTZ1, HSPB1, SNRPG, YWHAZ, HBB, FAM171A1, RPL36, CHMP2B, BAMBI, MRPL39, MGST3, SST, PPP2CB, IFI44L, BCAT1, MRPL18, ALOX5AP, GRB7, AHR, KRT23, APOC2, KCNN4, MT1G, P4HA1, DACH1,
AQP1, AP3S1, IFIT1, APH1A, GATA6, EXOC5, ATF3, HERC6, GSTO1, TSC22D3, CCNB1IP1, RPL35, NPR1, HPX, CDKN1B, PJA2, SPP1, KYNU, HBD, FSCN1, KDM5D, ELF3, F2RL1, MT1HL1, TMEM230,
LEFTY1, NDUFB5, GLO1, PAPSS2, CDC42, CHCHD2, DAZAP2, NCOA4, FZD6, SUMO3, RPL29, YIPF5, LAMP3, AMBP, WASHC4, BTF3, RRAS2, NEDD9, DIAPH2, TYRP1, LAPTM4B, S100A8, IFIH1, TSC22D1, DYNLRB1,
OAZ1, IL10RB, MT1F, EPHB2, BCL2A1, RAB11FIP1, RHOB, WFDC2, TARBP1, RHOC, CLU, E2F2, ALCAM, ADAM28, COG7, FTL, SLC39A8, PSME1, GATM, UXT, MYO1B, VAT1, CALB1, ARG1, TCEAL4,
IFITM1, REEP5, NMI, GNA13, BIRC3, S100A9, AK4, NEK7, CCNG1, SRC, BAALC, COX4I1, FAM107A, MUC16, RNF167, CEMIP, COX7B, MORF4L2, CYP4B1, MIF, RMND1, PEBP1, GLUL, CD59, TCEAL1,
SELENOW, GNG5, CSTA, ATP2B1, CPB2, HSPD1, HINT1, RPL15, SNAP25, MSMO1, SELE, TNFSF10, MYCN, EMX2, SPATS2L, MMP12, SERPINB2, EIF3F, HSBP1, TGFBR2, IFI27, TUBB2A, DNAJB6, CD52, RPL14,
RGCC, THBS1, DEFB1, VAMP8, POLR2K, EIF5, FOXC1, CDKN1A, CEP57, SET, TFPI, UBE2E3, MED6, FLG, IFIT5, S100A7, ETHE1, CLEC5A, RELN, CRIP1, SCGB2A1, FOLR1, EPAS1, JUN, DCTN4,
ARPC5, MAGT1, B2M, PEA15, TSPAN31, RPL35A, S100A2, RPL13, SRGN, PSMD10, CSTB, MAN1A1, TMEM50B, ATRAID, IFI44, ETNPPL, PDLIM1, RPS5, CYB5A, FABP1, PPP1R3C, DUSP11, RPS25, ADH1B, CORO1C,
C9, RPL10A, MAL, SNX11, SDC4, APOC3, PEX2, CETN2, EIF3I, MT1E, LCN2, A1CF, METRN, SERPINA3, SERPINC1, DOK5, PTPRO, PTX3, FGFR4, MDH1, GABARAPL2, SERPINB1

Gene list: Ticagrelor
